Set: LJP005 A549 24H-mitoxantrone-0.37
Species: Homo sapiens
Database: Enrichr library LINCS L1000 Chem Pert
Set type: genes differentially expressed after treatment with a drug or compound
Resource: https://clue.io/

Up-regulated or higher (93):
ABAT, ABCG1, ABHD4, ALDOC, ANKRA2, APOB, ATF3, ATM, BAX, BLCAP, BST2, BTG2, CADM1, CCL20, CCL5, CDKN1A, CFB, CHGB, COL4A5, CPE, CST3, CTSH, CXCL13, DHRS2, DSP,
DUSP14, DUSP6, FAS, FDXR, FOSL2, GADD45A, GAS6, GNA15, GPR183, GSDME, H2AC6, H2BC5, HCP5, HLA-DPA1, HLA-DQA1, HSPB8, IER5, IFI27, IFITM1, INPP1, INPP5D, ITGA3, ITGAM, KIZ, KRT14,
KRT17, KRT6A, LGALS3BP, LSP1, MAF, MAFF, MAGED2, MAPKAPK2, MDM2, MICALL1, NCF2, NEFH, ORAI3, PCMTD2, PEG3, PIEZO2, PMAIP1, PSMB8, PTP4A3, RALGDS, RBCK1, RBKS, RPS6KA1, SELENOP, SEMA3C,
SERPINB5, SESN1, SFN, SKIC2, SNAI2, SOCS1, SPATA20, TIAM1, TIGAR, TNFRSF10B, TP53TG1, TRIM22, TRIM29, TUSC3, TXNIP, WDR45, ZC3H12A, ZMAT3

Down-regulated or lower (184):
BRCA1 PRC1 BIRC5 HELLS IGFBP4 DBF4 CXCL12 PTTG1 MAD2L1 ESPL1 AURKA UBE2S OIP5 SUV39H1 CENPF LBR TUBB3 FBXO5 CKS2 CCNB2 NUP85 HMMR CENPU AKAP12 KIF14
DEPDC1 TIMELESS STMN1 RFC5 TCF7L2 NQO1 TROAP KIF4A RAD51 CKS1B HJURP KIF18B CDC20 MCM7 BLM USP1 RRM2 KIF20A ITGAE SLC7A11 TOP2A FABP7 COL3A1 CSE1L HPRT1
CCNF IGFBP7 HAT1 GREM1 ANP32E DSCC1 SKA1 RFC3 CDKN3 CDCA3 TACC1 PLK1 TPX2 HMGB2 FABP5 ASPM NDC80 CDK14 VCAN TXN VRK1 GTSE1 ATAD2 CRYM HMGB1
FOXM1 TACC3 UCHL1 CEACAM5 LMNB1 PDGFRA NCAPG DLGAP5 HBB IGL APOBEC3B ARL6IP1 TTK LPL ORC6 MYBL2 PLK4 TMPO CIT NEK2 CAST DKK1 MCM3 MKI67 PRIM1
YKT6 KIF15 CSRP2 PCDH9 ANXA1 COL5A2 SMC4 PBK CEACAM6 CENPE WEE1 CENPA KIF23 UBE2C DCN DTL MCM4 TUBB4B KIF18A ECT2 JPT1 MTHFD1 CCNA2 WDHD1 CDC6
EXO1 MCM6 RAD54B NEIL3 GNE GABRP PCLAF CDK1 SHCBP1 MGLL CDC25A MCM5 TK1 SPC25 MALL PHTF2 CENPN GATM ASF1B RACGAP1 RAD51AP1 SPAG5 NR2F2 NETO2 SORBS3
PSPH PIMREG POLE2 MELK NCAPG2 POLD2 IDH2 FANCI TRIP13 LAMP5 RFC2 CEP55 ID3 STIL MAL COL1A2 GPRC5A RHOBTB3 CXCL14 NUSAP1 GINS1 HOPX NFIB TMEM97 FEN1
GINS2 AURKB SMC2 NCAPH MCM10 ZWINT MYO10 BUB1 KIF11
